Organism: Homo sapiens
Source: Harmonizome dataset CMAP Signatures of Differentially Expressed Genes for Small Molecules
Set type: small molecule perturbation
Association: gene-small molecule associations by differential expression of gene following small molecule perturbation
Measurement: gene expression by microarray

Increased expression (100):
ACSBG1, ADM, AHNAK2, ALCAM, ALDOC, ANG, ARMCX2, BAIAP3, CAVIN1, CCDC28A, CDKN2D, CEP112, CLGN, CORO1A, CRISPLD2, CXADR, CYLD, CYP46A1, DHRS2, DLX2, DNAI7, DNAJB4, DNAJC12, DPYSL4, DYRK3,
EFNB3, ELOVL4, FKBP1B, FSCN1, FYN, GABARAPL1, GEM, GLDC, GLRX, GRK5, GSDMB, GTF2B, HBEGF, HEY1, HOXA1, HSPA2, IGFBP3, ITM2C, ITPR1, KIAA0513, LIMA1, LYST, MAP1B, MAPRE2, MLF1,
MMD, NEK1, NPC1, NR6A1, OASL, PADI3, PCDH9, PDE4DIP, PIK3CD, PLAC1, PLLP, PMEL, PPM1E, PRPH, RAI2, RGCC, RGL1, RGS2, RNASE4, RND1, RPL3L, RPS6KA5, RTN2, RUNDC3B, SELENOP,
SERPINB5, SERPINB9, SERPINI1, SH3GL3, SIRT4, SLC17A7, SORBS1, ST3GAL5, STON1, STXBP1, SYT11, TBXA2R, TENT5C, TRIM2, TUBA4A, TUFT1, TXNIP, ULBP2, UNC119, WDR19, WDR47, ZCCHC24, ZDHHC11, ZNF10, ZNF204P

Decreased expression (100):
TRIM8 ZNF33B EOGT TRIB3 ARHGEF5 ADNP DEAF1 AMIGO2 COIL LPAR2 CHMP6 CALHM2 LRP8 UBXN8 IRX5 GPRC5C FJX1 RASGRP1 LAMA5 LMNB1 ZBED1 TRPS1 ZIC1 TOE1 CHST15
NME6 SMG9 XBP1 GPR87 TRIM16 GTF2I HIRIP3 CDKN1B SRSF4 LY6G5C MEPCE TSKU TLCD3A POGK NHLRC2 ADGRA3 PCNT BCAR3 SPIN1 MSL1 GABPB1 FOXA1 CTCF PRR7 PRR15L
SLC6A14 STC2 GATA3 RBM23 EFNA1 ZNF692 LRFN4 SREK1 NRIP1 SIGIRR MYC ZNF652 NPY1R HOXC11 ZNHIT2 CCNT1 NUAK1 ASPSCR1 KAT2A MON1B ZHX2 TMEM268 KMT5B DKK1 PPRC1
ZNF787 SFMBT1 PAGR1 CASD1 ACVR2B MEX3C MCM9 EGR3 SEMA4C AP5S1 SARS2 IRS1 KEAP1 BRINP3 INHBB CCND1 MACROH2A2 SETD1B ZC3H4 LAMA3 CDT1 CBFA2T3 CTDSP1 ACKR3 IRAK4

Gene set: trichostatin A-2794
